# LJP009 A549 24H-sunitinib-3.33

Organism: Homo sapiens
Source: Enrichr library LINCS L1000 Chem Pert
Set type: genes differentially expressed after treatment with a drug or compound
Resource: https://clue.io/

Up-regulated or higher (30):
ABAT CAV1 CCL2 COCH CXCL2 CXCL3 FADS3 FOSL1 GADD45A H2AC6 H2BC12 H2BC12L H2BC5 H2BC8 H2BC9 HIGD1A HMOX1 IGHM IGL JCHAIN LHFPL6 MT1M NNMT OLFM4 OXTR
PLK2 SCGB1D2 SERPINB5 SERPINE1 TMEM158

Down-regulated or lower (20):
- ALDH3A1 (aldehyde dehydrogenase 3 family member A1)
- ANK3 (ankyrin 3)
- CDK1 (cyclin dependent kinase 1)
- DCUN1D4 (defective in cullin neddylation 1 domain containing 4)
- DDX3Y (DEAD-box helicase 3 Y-linked)
- DTL (denticleless E3 ubiquitin protein ligase adapter)
- EIF1AY (eukaryotic translation initiation factor 1A Y-linked)
- GSTZ1 (glutathione S-transferase zeta 1)
- KDM5D (lysine demethylase 5D)
- LGR4 (leucine rich repeat containing G protein-coupled receptor 4)
- LXN (latexin)
- MELK (maternal embryonic leucine zipper kinase)
- NET1 (neuroepithelial cell transforming 1)
- NUSAP1 (nucleolar and spindle associated protein 1)
- RRM2 (ribonucleotide reductase regulatory subunit M2)
- SNAP25 (synaptosome associated protein 25)
- TOP2A (DNA topoisomerase II alpha)
- UBE2A (ubiquitin conjugating enzyme E2 A)
- UBE2C (ubiquitin conjugating enzyme E2 C)
- ZWINT (ZW10 interacting kinetochore protein)
